# Ebolavirus(EBOV)_1day_PBMCs_17725815_GSE8317

Organism: Homo sapiens
Source: Harmonizome dataset GEO Signatures of Differentially Expressed Genes for Viral Infections
Set type: virus perturbation
Association: gene-virus associations by differential expression of gene following viral infection
Measurement: gene expression by microarray

Increased expression (788):
SMARCC1, SH2D3C, NDUFV3, CHP1, BCAT2, TMEM102, CS, SLC25A37, CD1D, PDIA4, TEX261, THOP1, EPRS1, UBA6, CD81, SRA1, IL4R, MTR, TMEM169, DIXDC1, RBFOX2, TAOK3, TMEM185B, VPS54, ORC5,
ZNF324, NDUFB11, GMPPA, PDZK1, UQCRHL, GTF2H5, CNTN1, TNF, POLK, F2RL1, PNPO, DYNLRB1, TOR3A, AHCYL2, OR51T1, IFRD1, MYOCD, GRB2, BOLA2B, SUPT16H, COQ4, APOL2, EIF4A2, PRR15, TMEM151A,
VLDLR, THOC3, SIN3A, PPCDC, FBXO3, ACTA1, TRDMT1, BICDL2, P4HA1, MRTO4, NOSIP, VAMP3, HMGCR, PRKAB2, PPFIBP1, GPR68, PBRM1, MYL1, DHX57, TEX101, KCTD7, UNC13B, IL5, KLHL5, MYL12B,
MRPL12, HSPBP1, POMZP3, RPL7, MXD1, MNAT1, LRP2BP, ITGBL1, PRORP, CLP1, NHSL3, SEMA4F, PCDH12, MORC2, HES2, ZNF627, ASB15, P2RY13, SLC2A3, CXCR4, NXF1, DGKG, AGBL4, SLC35D2, ICAM1,
HLA-DQB1, FRAS1, FH, DHDDS, NME7, ATP6V0D1, CASK, GTPBP3, AMBN, ODR4, NCAPG2, TLR3, PARG, DAPK2, STX4, HS6ST2, BCAM, SCD, OTUB2, PDE1B, SMPD2, SETD7, ESRRB, NCAPH, MRPL38,
BOLA1, ENAM, C1orf167, MAF, GFRA1, PCDH7, TMEM230, SLC25A25, ZC3H3, UBB, OR6T1, RPS26, FAM53B, CLDN11, SEC24A, TCEAL8, INSR, CXCL2, SAR1A, CHST9, UBXN1, ARHGAP1, MYRIP, OR6B1, MTMR3,
OAZ1, LCOR, SPP1, PPP2R3A, TIMCC, MLEC, WTAP, SEPTIN7, ACOX1, BRCA1, PPP1R14D, GJC1, RASGRF1, LSM6, PLK4, ZNF558, XRCC1, STOM, SLC25A4, SSBP3, HOXB5, MYH14, SUCLG2, MRC1, FGF12,
EGFLAM, NDUFA1, MRPS28, GIMAP6, BUB3, TRDN, HOMER3, ATP5PF, GLRA2, EBP, ATG12, MYH7, AKT3, RBPMS, ZNF354B, KCNC3, LOC440434, CHRNA2, TXN, NGFR, TRIM29, DLEU7, COQ6, S100A7A, ALKAL2,
CDH19, FMOD, EIF1, MAP3K2, OCEL1, RAD21, SLC11A2, RRAS2, ZDHHC17, PTPN2, UBN2, COPZ1, LEPROTL1, ZNF552, ZNF676, KATNIP, RRN3P3, OXLD1, RC3H2, DHX9, ATP1B1, MTAP, EPB41L4B, TIA1, CEBPA,
PCOLCE, MORC4, GDF10, ZNF329, TAF1A, MYOZ2, LGI4, GP1BA, NRDC, MSI2, CLINT1, LOC389705, FKSG29, ATP6V0A4, PALD1, ANKRD27, SPC24, SIAE, RPS29, CACNA1E, GLI3, EARS2, IBTK, LIMS1, CHRNA5,
IFNAR2, HSPB7, AP1G2, MYDGF, CSNK1G2, TLN2, MIER1, PKD2, LAMC2, UBAC2, TCF4, NDUFB9, HOXD9, SAMTOR, DSN1, TBX20, P2RY1, ATG2B, SATB1, PLXNA2, SOX8, HMGCS1, CCDC57, ZNF581, PSMD5,
COL9A2, PTPRCAP, KRCC1, CLDN18, NSD1, CDH23, TM6SF2, SV2A, HCCS, CAMK2A, STK25, PARP11, RGS3, RPS19, ABTB1, TOR1AIP2, TRPV2, NUP43, AKIRIN1, EMG1, VANGL1, CCDC120, CSDC2, NAPEPLD, ZNF514,
PFKP, WDR5, DGKD, INPPL1, GJB3, SYNE2, CHD1, CCDC91, LMNA, DIRAS3, PIK3R1, YWHAE, TGM2, KPNA6, APOE, EXT2, DVL3, IL16, DISC1, ESR2, CACNA1D, QSOX2, GPR18, SGCD, KATNAL1,
MBNL2, ITGA6, DDX51, PTPN21, SRP68, RASA2, PTMA, MICAL3, CAPN7, PRKDC, INPP5D, PLOD2, IFNGR1, MSN, FBXW11, PLA2G10, SYVN1, ZNF516, FAAP100, HELZ, TRAK1, TRPS1, IL12A, YLPM1, HLA-DMB,
NSD2, IRS2, SPAG8, CDC5L, COL3A1, OCLN, PPP4R1, DDC, CREBZF, SMNDC1, KLF11, AHNAK, ZNF35, TFF1, CNNM1, PDE4C, GART, ATP11A, RBBP4, HIRA, PNPLA7, AKAP11, KLK10, TBL3, ALOX5,
AURKB, ITPR2, EIF3J, NRF1, ENTPD5, GRK6, RPL10, DNAJC17, H1-10, CNPY3, FOXF2, YPEL3, CTR9, SOCS6, TRIM13, TMEM164, TOP2B, IQSEC1, ARAF, MEF2D, HYCC1, GABBR2, IL5RA, PPP1R15A, IL18,
FMR1, CLTB, UGP2, MSX1, PGPEP1, SLC1A5, CHERP, ZRANB2, NR0B2, GPM6A, NAT1, RALBP1, MLLT10, IDI1, NSD3, SASS6, GIT2, RALGPS2, FAM111A, PANX1, RAB39B, PPM1A, TGIF1, MYL2, B4GALT1,
KNDC1, NUAK1, ASH1L, COX19, PTPRO, ANKRD1, FKBP2, HBP1, CCN4, ATF2, CMTM7, SGTB, PAPPA, BIRC3, PRPF38B, PIGB, RBMY1A1, NSF, GAD2, RBM33, B3GAT2, ANKH, LNPEP, CA2, PCP4,
GNRH1, AMPH, GMIP, MAPRE3, FTH1, ALDOC, BLK, TCL1B, HJV, DENND2D, CD4, RGS10, DNAJC10, CCL16, CRYGA, PTN, OPA1, CPA1, KITLG, ALS2CL, IRF6, LAT, TMEM121B, RASA1, WIPF3,
MPHOSPH6, AGXT2, NPEPL1, BCL2, RGS20, RPUSD3, HES1, FAIM2, SQLE, PPP2R2D, CXCL13, PDSS1, CD6, SLC30A5, TRIM5, GFRA3, RXRG, APC, EIF3E, ETV4, GATAD1, DLX5, TREML2, S100A9, SLC39A8,
DUSP2, PLXNB1, CACNB1, VENTX, RFXANK, SERPINB11, USP18, DEK, H2AC6, COMP, PDIA2, COLEC10, TOP3B, GNG4, GNPDA1, PRDM15, FABP5, TLR5, AK1, LBH, PTP4A3, MRPS34, ENTPD3, UBAP1, CLBA1,
NUP210, PPP2R5D, MAP4K5, ATRN, TXLNA, MPL, RUFY2, ZBTB35, PIM1, ANXA6, HP, ACP5, ETS2, PCDHA6, RELB, TMEM45B, COX7A1, TIMP4, FAM131B, TPR, CHST11, DOCK3, UBL4A, DNASE1, P2RY8,
B3GAT1, GNB5, MYO1G, SLC7A8, RGS6, THAP11, TTC19, CCN6, LIMCH1, PARVG, AMPD1, TMEM50A, MT3, FGF7P3, KLHL4, JAKMIP2, SKP1, BGLAP, INPP4B, ELOB, NFKB1, HIC1, AGTPBP1, F8, LOC399716,
SUCLA2, AOAH, ZBED2, RASGRP2, FRAT2, FUBP1, ZNF320, ZFPL1, KCNMA1, MEF2C, SMAD5, GYPB, GCA, P2RY11, TAF1, CEPT1, PIAS1, TES, CASZ1, WT1, CDC42, NR1H3, TTBK1, PTENP1, HSPA1A,
STX8, SUCLG1, ZDHHC18, CYP27B1, POLA2, RAP2A, SRP54, VCF2, ANKRD13C, BDKRB2, MOCS1, GPR137, ELK1, CHAF1A, EMP3, CFAP251, ERO1B, STAT4, TNP1, MYCNOS, KLRG1, AIP, GCGR, C11orf71, LMO3,
TFDP2, MAGEB3, FOSL1, RET, GMFG, NCOA1, CNGB3, SERPINI2, INTS11, RTBDN, WDR26, MME, CUL3, TRIM23, CCL26, SSBP1, IL17RB, MBNL3, RAB10, BNIP3, PITPNM1, MICAL2, FGF9, PCDHGC3, OSBPL3,
PPIH, PARP10, TPMT, GCNT1, DUSP1, FGFR1OP2, UGT2B4, G3BP2, SNAP25, OSBPL8, TLL2, PLAU, DDIT3, INHBB, IFT70A, GRINA, ZDHHC8, RALGDS, ZNF616, PLEKHG1, SPI1, ELMO3, LIG1, TM9SF3, TMEM50B,
MAF1, YY1, RNF5, FMNL3, NUDCD1, PLEKHG3, FCRL3, SHC4, TIE1, AGPAT2, CCRL2, MAPK8IP1, ADGRL3, ACSM3, KIT, SLC4A1, DPH3, PAX3, SVIP, ZNF263, SEC61B, HTR2A, SLC16A2, POPDC2, SLC12A4,
CDK6, TENT2, NDUFB5, CYP24A1, CRLS1, ARHGDIA, AP3M1, PCYT2, TMT1B, TICAM1, PLAG1, TRAF1, LEF1, CRHR1, LASP1, TSPAN18, SMC1B, COL21A1, ELP1, TAF2, MMP25, EPAS1, STIM1, TBKBP1, AGGF1,
TMEM184B, KTN1, PDZD11, STYX, SHC2, SLC22A11, CETN3, SCRIB, COCH, MYLK, SPINK1, AKAP12, FAM3A, ABCB5, TAF12, NRTN, USP30, CAPNS1, SNED1, GALNT3, PCNA, TXNL4A, CSTF3, BAIAP2, GRM2,
SOX17, DPY19L3, NFYB, TPP2, C1orf105, GATA4, TUSC2, ZHX3, MCC, GANAB, PPP1CA, PIGT, GCHFR, LIPH, GLIPR1, CNTN6, PRKAA2, XRCC4, CAPN3, BOK, FNTB, FLNC, PSG1, RSRC2, PLK3,
UBE2E3, TCF7L1, GAPDH, TF, DPH2, AVPI1, TMEM106C, TNIP1, KIDINS220, CDC23, SERPINC1, WDR13, EPHA1

Decreased expression (383):
SCML1 C16orf78 SH3GLB2 TET3 STXBP4 LINS1 POMP PCDH19 PHOX2A GEMIN5 ANKRD54 BRMS1 PUS3 S1PR3 FREM1 NOTO CCL24 NEUROG2 TSPAN14 IFT43 PPP1R3B CRCP DESI2 ATP6V1D SLC25A19
PAOX ERI1 USP19 TNIP3 LUC7L RNF144A UCHL5 PNLDC1 CRYBB2P1 PLIN2 SRBD1 SLC10A6 KPNA7 ZFYVE28 CDC45 GATA5 GTPBP4 PKN3 RGS18 PIGG DDX42 HEATR5A PITPNM2 MAGEB1 NSUN5
CRYGS WDR11 QRICH2 TYMP FBXO25 OR2M4 PNCK SMPD4 CDK5RAP1 G0S2 CDCA2 AGBL1 ANO1 FAM76A ARHGAP28 UBE2O TIFAB TMEM9 SUV39H2 DEFB126 HNF4G ACBD4 TAB1 VPS13A GALNT4
CACNG7 LOC644189 BTG4 DCAKD CTDP1 MRPS17 LSM14A ZNF586 GRM4 CNTF ADGRV1 FRA10AC1 TM7SF3 STYK1 CWC25 ZBED3 WASF2 SPINK7 CELA1 AKAP5 SCAI MZT2A TNFRSF13B SBDS IL11
MED23 GLS NRIP1 ST14 FLJ13224 CDKN1B ARID4B KCTD5 KRAS ZNF211 TTF2 LRCH3 ELF2 IL17RA FOXO1 FYRD1 MYD88 TLK1 RBM6 PHKA2 NKTR SMARCA2 ACAD8 TESK1 SFPQ
HLA-DRB1 TRAT1 GNL3L YAF2 PTAR1 ALG6 TBC1D9 BMF PRKCE JMJD1C ARMH3 TARS2 OTUD4 ZNF652 SUPT4H1 SLC66A2 RAPGEF2 IQCB1 BRI3P1 IL1B NSUN4 SAMD14 TMEM123 SPIB SIPA1L1
FCHSD1 FCER2 AMN ATG16L2 DCTN5 SCARB2 MED9 PTPN1 SFMBT1 KCND1 PHF8 KLHL9 PARP1 MTMR12 THOC2 MPHOSPH9 GFER CARM1 IGF1 CNTNAP2 UBE3C TENT5A CENPM PARP2 ALDH5A1
ELF1 RAB35 MLN SENP2 TNFAIP3 GLUD1 ARFGEF2 ZNF100 FCN3 SYK PLCXD1 ISCU PBK PLEKHA2 SLC43A1 WSB1 BCL11A HIP1 DNAL1 TNPO2 ZNF182 SP110 EBF1 VDR POLG
MAP2K2 SNX9 FCRL1 BACH2 UBR2 PWWP2A UPF2 CASP8 LGALS3BP LY96 MAML1 EXOSC8 TUT7 PHF6 TTBK2 XKRX CCDC18 ZNF638 EIF3F ALKBH1 NLRP1 ZNF248 MAPK10 NARF MFAP3
REL SEPTIN6 CYBA FANCA TMEM39A DDX11 ST6GALNAC6 TPM2 SUPT5H ZNF513 BCL7B PHC2 CD47 PELI1 PFKFB3 GSK3B NMT1 EPB41 PPP1R3D PER1 VPS13C ITSN2 MAPK13 ZRSR2 DGKE
LPGAT1 NPAT KIFAP3 GSTT2 AKAP8 CYP3A4 CREB1 FLJ45513 PER2 DGKH ZCCHC3 DAP3 GTF2B PREP TSNARE1 HSF2 ADAM12 ZNF507 LYPD1 TP53INP1 NIBAN3 STAT2 CHD4 NISCH MAP3K9
MSH6 TESK2 EP400P1 BCL6 AKAP1 DPEP2 HDAC9 RFC4 PIP5K1A CCNT2 P2RX4 GNG2 FAM32A M6PR GNE PEX1 CAMKK1 CTSS ATXN2 STK38L PHIP ACVR1B PDZD8 ITGAX ZW10
SRI STAM CCDC50 ZNF805 GATC ZNF783 SMAD4 CBX5 POGZ DMPK BTD CRABP1 SSH2 HCFC1 PTOV1 DUSP5 PLEKHG6 TBCA TOP1 INPP4A GGA2 RAB2B MAPK14 BCAS2 ARID5B
BMP7 EXTL3 SLK FUT3 ZNF20 ACSL1 ANKRD12 ADCK5 GPR143 SOS1 CFB CDKL2 STK11 GABPB2 LRRC8B POLDIP2 GRIN2C RASSF8 STARD3NL MDFIC LIG3 NGDN SLC5A6 FGF1 PLG
RPS5 RYK TMEM115 MRPS26 CAST NOD1 IFI16 ZNF414 AZIN1 NFE2 GFI1 MAPRE1 FAS CKAP4 MESD RSPH1 FRY CAMK2G SH3KBP1 KLF7 ZNF410 CAV2 HTATSF1 PAX8 DNTT
SST HSP90AB1 GNB1 ATP5MJ ING1 VCX3A WDR53 ECE2

Study: GSE8317
Link: http://www.ncbi.nlm.nih.gov/geo/query/acc.cgi?acc=GSE8317
